BRD-K65182930_NVP-AUY922_BT20_3_h_0.04_um
Homo sapiens, Harmonizome dataset LINCS L1000 CMAP Signatures of Differentially Expressed Genes for Small Molecules

Set type: small molecule perturbation
Association: gene-small molecule associations by differential expression of gene following small molecule perturbation
Measurement: gene expression by L1000 assay

Increased expression (30):
- IL2RB (interleukin 2 receptor subunit beta)
- DKK1 (dickkopf Wnt signaling pathway inhibitor 1)
- CCL5 (C-C motif chemokine ligand 5)
- 1060P11.3
- GABRP (gamma-aminobutyric acid type A receptor subunit pi)
- CCL4 (C-C motif chemokine ligand 4)
- PDE4B (phosphodiesterase 4B)
- SIK1 (salt inducible kinase 1)
- HSPA6 (heat shock protein family A (Hsp70) member 6)
- KRT19 (keratin 19)
- MMP7 (matrix metallopeptidase 7)
- MAPK1IP1L (mitogen-activated protein kinase 1 interacting protein 1 like)
- GNLY (granulysin)
- CDC42EP4 (CDC42 effector protein 4)
- GZMA (granzyme A)
- NKG7 (natural killer cell granule protein 7)
- BAG3 (BAG cochaperone 3)
- SLC5A6 (solute carrier family 5 member 6)
- HSPA1A (heat shock protein family A (Hsp70) member 1A)
- HSPA8 (heat shock protein family A (Hsp70) member 8)
- IER5 (immediate early response 5)
- HSPB8 (heat shock protein family B (small) member 8)
- XCL1 (X-C motif chemokine ligand 1)
- DUSP2 (dual specificity phosphatase 2)
- S100P (S100 calcium binding protein P)
- RUNX3 (RUNX family transcription factor 3)
- HLA-DQA1 (major histocompatibility complex, class II, DQ alpha 1)
- DNAJB1 (DnaJ heat shock protein family (Hsp40) member B1)
- RGS1 (regulator of G protein signaling 1)
- RARRES1 (retinoic acid receptor responder 1)

Decreased expression (7):
- NREP (neuronal regeneration related protein)
- FST (follistatin)
- SDC2 (syndecan 2)
- SELENOP (selenoprotein P)
- SPP1 (secreted phosphoprotein 1)
- CHIC2 (cysteine rich hydrophobic domain 2)
- FABP4 (fatty acid binding protein 4)
